# CPC014 HCC515 6H-km 00927-10.0

Organism: Homo sapiens
Source: Enrichr library LINCS L1000 Chem Pert
Set type: genes differentially expressed after treatment with a drug or compound
Resource: https://clue.io/

Up-regulated or higher (119):
AASS ACAA2 ACADL ACSBG1 AGL ALDH1A3 ALDH7A1 ALDH9A1 ALG8 ANKRA2 APAF1 APBA1 APOE ARHGAP28 ARL4C ART3 ASIP ATP6V0A1 ATXN2L B4GALT4 C11orf71 C14orf93 CA12 CALM3 CASQ2
CCDC59 CCKBR CCL18 CCNA1 CCNA2 CD4 CD8B CHRDL1 CIB2 CLEC1B CLEC2B CNNM3 COCH COPS7B COPS8 COPZ2 CPA2 CRH CTNNA1 CTSS DAG1 DCUN1D4 DENND1B DHRS12 DHRS7
DLGAP2 DNAH3 DOCK2 DSG2 DST ELAC2 EPHA3 EPS8L1 EXOG FAH FAM182B FBXL12 FBXO24 GADD45A GHR GNB5 GRN GRTP1 GTF2E2 GYG2 HIC2 HIGD1B HLX HMGXB4 HNF4A
HSPH1 HTR5A HUS1 IDH3B IDS IGHM ISG20L2 ITSN1 KAT6B KCNQ1 KIAA0319L MACROH2A1 MELK MLLT11 NAXD NCK2 NPFF NPM1 NPM3 NPY NR0B2 NRXN3 OGFRL1 OPCML ORC1
PAGR1 PATJ PDLIM4 PGM1 POU3F2 PRCP PRPF18 PTPRC RASA3 RTF2 SORBS1 STUM TAF7L TBKBP1 TGFB2 TRD ULK2 ZNF862 ZNF91

Down-regulated or lower (125):
AASDHPPT, ABCF2, ACOT7, ADAM22, ADM, ADSL, AGK, AGPAT5, AKR1C1, AKT3, ALMS1, ANK2, ANKRD12, ARAP2, ARHGAP33, ARID4B, ASGR1, ASMT, ATP2A2, ATP2C1, ATP6V0E1, ATP6V0E2, AUP1, B3GALT1, BAHCC1,
BCAM, BHLHE40, BIN1, BMP4, C6, CACNA1S, CACNB1, CALML5, CASKIN2, CASP3, CCDC121, CCDC15, CCDC88A, CCHCR1, CCL18, CCL22, CD207, CD81, CDHR1, CDK5RAP3, CEP135, CHD3, CHD8, CHRNG, CISD1,
CLDN7, CLN3, COL6A1, CROCC, CTRL, CYP2A7P1, CYTH1, DAXX, DDAH2, DDX3X, DENR, DIAPH1, DMAC2L, DSP, ELAVL1, ELF5, ELK4, EMC7, EP300, ERLIN1, EXOSC4, FAM149B1, FAM163A, FGA, FGFR2,
FHL2, FPGT, FTSJ1, GARRE1, GFER, GJD2, GNL3L, GNPDA1, GPAA1, GRIN1, GTF2H5, H3C8, HBB, HOPX, HTR3A, IDH2, IL15, IL17RC, IL4R, JMJD6, JPT2, KBTBD2, L1CAM, LINC01565, METRN,
MNAT1, MTCL1, NIPSNAP1, NUP93, NUSAP1, OGT, PCM1, PDE4DIP, PHKB, PRKAA2, PRKAR1B, RAC2, RPAP1, RRN3, SGF29, SH3BP5, SHB, SLC37A4, SMNDC1, SPTAN1, SYNE2, TMEM109, UBE2L6, XBP1, ZNF232
